Organism: Homo sapiens
Source: Harmonizome dataset Tahoe Therapeutics Tahoe 100M Perturbation Atlas
Set type: drug perturbation
Association: gene-drug perturbation associations by differential expression of gene following drug perturbation
Measurement: gene expression by RNA-seq

Increased expression (100):
- NAMPT (nicotinamide phosphoribosyltransferase)
- PKM (pyruvate kinase M1/2)
- ZNF292 (zinc finger protein 292)
- NAP1L1 (nucleosome assembly protein 1 like 1)
- SCD (stearoyl-CoA desaturase)
- LDHA (lactate dehydrogenase A)
- CXCL8 (C-X-C motif chemokine ligand 8)
- GOLGA4 (golgin A4)
- RBM25 (RNA binding motif protein 25)
- ITGB1 (integrin subunit beta 1)
- FNDC3B (fibronectin type III domain containing 3B)
- SLC2A3 (solute carrier family 2 member 3)
- PDE4D (phosphodiesterase 4D)
- HSP90AB1 (heat shock protein 90 alpha family class B member 1)
- TBL1XR1 (TBL1X/Y related 1)
- MACF1 (microtubule actin crosslinking factor 1)
- WDR43 (WD repeat domain 43)
- MSN (moesin)
- BIRC3 (baculoviral IAP repeat containing 3)
- IGFBP3 (insulin like growth factor binding protein 3)
- ACSL3 (acyl-CoA synthetase long chain family member 3)
- FTH1 (ferritin heavy chain 1)
- PHF3 (PHD finger protein 3)
- ELL2 (elongation factor for RNA polymerase II 2)
- ANKRD12 (ankyrin repeat domain 12)
- SEPTIN2 (septin 2)
- THSD4 (thrombospondin type 1 domain containing 4)
- DST (dystonin)
- ATP13A3 (ATPase 13A3)
- WAC (WW domain containing adaptor with coiled-coil)
- GAPVD1 (GTPase activating protein and VPS9 domains 1)
- PUM2 (pumilio RNA binding family member 2)
- SOD2 (superoxide dismutase 2)
- PITPNC1 (phosphatidylinositol transfer protein cytoplasmic 1)
- MPP2 (MAGUK p55 scaffold protein 2)
- PDE8A (phosphodiesterase 8A)
- DSCAM (DS cell adhesion molecule)
- RNF145 (ring finger protein 145)
- LRBA (LPS responsive beige-like anchor protein)
- MAP3K20 (mitogen-activated protein kinase kinase kinase 20)
- SSRP1 (structure specific recognition protein 1)
- TMEM39A (transmembrane protein 39A)
- ATP2B1 (ATPase plasma membrane Ca2+ transporting 1)
- PTK2 (protein tyrosine kinase 2)
- CDCP1 (CUB domain containing protein 1)
- INSIG1 (insulin induced gene 1)
- EEF2 (eukaryotic translation elongation factor 2)
- ZNF148 (zinc finger protein 148)
- UBE2D2 (ubiquitin conjugating enzyme E2 D2)
- NPTN (neuroplastin)
- DHX9 (DExH-box helicase 9)
- PIK3C2A (phosphatidylinositol-4-phosphate 3-kinase catalytic subunit type 2 alpha)
- HSPH1 (heat shock protein family H (Hsp110) member 1)
- TBC1D5 (TBC1 domain family member 5)
- RBM27 (RNA binding motif protein 27)
- CDC42BPB (CDC42 binding protein kinase beta)
- MORF4L1 (mortality factor 4 like 1)
- IGF2BP3 (insulin like growth factor 2 mRNA binding protein 3)
- FLNB (filamin B)
- ARHGEF28 (Rho guanine nucleotide exchange factor 28)
- RAD23B (RAD23 nucleotide excision repair protein B)
- SERINC1 (serine incorporator 1)
- APBB2 (amyloid beta precursor protein binding family B member 2)
- ICAM1 (intercellular adhesion molecule 1)
- ZNF644 (zinc finger protein 644)
- DYNC1H1 (dynein cytoplasmic 1 heavy chain 1)
- NCKAP1 (NCK associated protein 1)
- DGKD (diacylglycerol kinase delta)
- SREK1 (splicing regulatory glutamic acid and lysine rich protein 1)
- ERO1A (endoplasmic reticulum oxidoreductase 1 alpha)
- UGCG (UDP-glucose ceramide glucosyltransferase)
- QTMAN (queuosine-tRNA mannosyltransferase)
- TPM4 (tropomyosin 4)
- AASDHPPT (aminoadipate-semialdehyde dehydrogenase-phosphopantetheinyl transferase)
- ARPP19 (cAMP regulated phosphoprotein 19)
- PGK1 (phosphoglycerate kinase 1)
- UACA (uveal autoantigen with coiled-coil domains and ankyrin repeats)
- TFG (trafficking from ER to golgi regulator)
- TPD52 (tumor protein D52)
- DENND4A (DENN domain containing 4A)
- TXNRD1 (thioredoxin reductase 1)
- RCOR1 (REST corepressor 1)
- OSMR (oncostatin M receptor)
- MTMR2 (myotubularin related protein 2)
- BIRC2 (baculoviral IAP repeat containing 2)
- ERRFI1 (ERBB receptor feedback inhibitor 1)
- ICE1 (interactor of little elongation complex ELL subunit 1)
- RAB1A (RAB1A, member RAS oncogene family)
- MYBL1 (MYB proto-oncogene like 1)
- SYNCRIP (synaptotagmin binding cytoplasmic RNA interacting protein)
- ABI2 (abl interactor 2)
- TOP1 (DNA topoisomerase I)
- SLC35E3 (solute carrier family 35 member E3)
- DNER (delta/notch like EGF repeat containing)
- EP400 (E1A binding protein p400)
- SETD5 (SET domain containing 5)
- PARD3 (par-3 family cell polarity regulator)
- ARCN1 (archain 1 coat protein complex I subunit delta)
- RALGAPB (Ral GTPase activating protein non-catalytic subunit beta)
- SPRED1 (sprouty related EVH1 domain containing 1)

Decreased expression (100):
GAPDH, ZC3HAV1, HSP90B1, SMC4, CANX, FUS, HDLBP, KCNMA1, SMYD3, SLC4A7, HNRNPA2B1, TMSB10, NF1, EGR1, N4BP2L2, HMGA2, ATXN1, IFIT2, MKI67, NUCKS1, ILF3, MARCKS, TPT1, TOP2A, ARHGAP26,
INTS6, RDX, OASL, EPC2, CBFA2T2, KPNA4, ANLN, NIPBL, DTNA, FNBP1, RPS19, OGA, CUL3, IFIH1, IGF2BP2, NCAPD2, SMC5, DPYD, AKAP10, RPS11, WNK1, RABGEF1, AFF4, ZFAND3, SGO2,
BUB1, RPL27A, ERC2, MT2A, CCDC91, POLR2A, RPL19, GNAQ, FNDC3A, HNRNPC, H3-3B, C6orf62, BBX, DHX36, ACTN4, CALM2, MAP4K3, EMSY, RPLP1, NLK, GPATCH2L, PLEKHA8, RSRP1, PDIA4, NR1D2,
RORA, TAS2R14, TRPM7, RALGAPA1, KCNN4, PAN3, ACTR2, MIS18BP1, GLCCI1, NUP214, CDK19, IFIT3, GNAS, TRA2A, FBXO11, PDCD10, CDK13, KIAA1328, BMERB1, HIPK2, PURA, PRG2, RICTOR, NUMA1, CDH4

Set: (S)-Crizotinib_SW 1271
(S)-Crizotinib perturbation in SW 1271 cell line (Tahoe Therapeutics)
